Organism: Homo sapiens
Source: Enrichr library LINCS L1000 Chem Pert
Set type: genes differentially expressed after treatment with a drug or compound
Resource: https://clue.io/

Up-regulated or higher (106):
HUNK CCDC59 CA5BP1 NPTN UTP14A ANXA2P2 C11orf71 HOMER2 CUL5 ZNF783 ARID4B HSPH1 PRCP SLC27A3 ADH5 TJP1 CHRDL1 ZP2 ZRSR2 APOOL ZXDB NBR1 CCL25 CD33 ARMH3
CDKN2A ALG8 MAP2K2 KRT18 NPRL3 LDLRAP1 CUL4B ZNRF4 FBXL12 MELK CYP2E1 REEP4 FLJ42627 NOTCH1 NHLRC2 PRY PAGR1 GNB5 ZNF84 NRG1 NUSAP1 HIGD2A POLR1HASP HNF4G H2BC21
EHMT1 ASRGL1 PLPBP B4GALT3 CDC40 NEU2 HSP90B1 ZNHIT2 ZNF839 ZNF93 CALU ANXA2P1 ZNHIT1 C5 PTPN21 CCNA2 MEIS3P1 KIAA0485 ZXDC CCKBR ZYX DSG2 CD4 KAT7 BAIAP3
IL22RA1 ELL XPO7 SASH3 SPINK2 IGHM BATF ZWINT DLGAP4 FAS ARID5B ANPEP NCR3 KHDRBS3 GJB3 ADAMTS7 CD44 CLIP1 ADCY2 DNAH7 ZSCAN12 PATJ ZWILCH DICER1 DGCR11
ZPBP ASAH1 MMP1 PYGL ZNF586 NAXD

Down-regulated or lower (67):
ABCE1, ACO2, ACSL1, ACTL7A, ADA, ADARB1, ADIPOR2, AIMP1, ALDH6A1, ALDH9A1, ALDOA, ALG12, API5, APPBP2, ARFRP1, ARL4C, ASIC2, ATP5MG, BMP1, BTG3, CALB2, CEBPE, CENPS, CEP164, CFAP298,
CFP, CHN2, CLEC16A, CLEC1B, COG7, COL16A1, CST6, CTDNEP1, CTTN, CYLD, CYP17A1, DAP, DBR1, DCAF7, DYRK2, ERG, ETV1, EXOSC2, FAM174B, FEV, FKBP14, GATD3, GRIK1, IGFBP3, IL12A,
ITIH4, KCNA2, LOX, LYRM9, NMT1, NPEPL1, PMS2P5, PPIL2, PTPN2, RXYLT1, SFN, SGCB, TASL, TBPL1, TCF20, TEFM, TLR4

Set: CPC006 A673 6H-akt inhibitor iv-10.0
